Organism: Homo sapiens
Source: Enrichr library L1000 Kinase and GPCR Perturbations
Set type: genes differentially expressed after knockdown, knockout, mutation or overexpression of the named gene
Resource: https://clue.io/

Up-regulated or higher (300):
ABCD1, ABCG4, ACACA, ACLY, ACOX3, ADAM5, ADGRL1, AFF2, AGFG2, AKAP5, ALDOA, ALX3, AMOT, ANKMY1, ANXA2P1, AP5Z1, APBB3, AQR, ARFGEF2, ARFRP1, ARHGAP28, ARHGEF10, ARHGEF15, ARHGEF38, ARMH3,
ATP6V0A1, ATP6V0C, BARX2, BAZ2A, BIN3-IT1, BTG3, BTG4, BTN2A3P, BTRC, CA5B, CABYR, CACNA1G, CAPN10, CAPN11, CARD9, CCR10, CCZ1B, CD22, CD4, CDK12, CDK3, CEACAM4, CELSR1, CEP104, CEP164,
CER1, CHAT, CHCHD7, CHD8, CIITA, CMKLR1, CNTN2, COPB2, COX15, COX6A1, CROCC, CRYBB1, CRYBG2, CTAGE11P, CXXC1, CYB561D2, DCAF4, DDX49, DGUOK, DIAPH2-AS1, DIPK2B, DNAH2, DNAJC16, DNAJC28, DOCK9,
DOK2, DOK3, DPF3, EDA, EHMT2, EIF6, ELL, EMC1, EPB41L5, ERICH1, EVI5, EXOSC7, FAM76A, FBXW10B, FBXW4P1, FECH, FGF16, FHIP2B, FLJ11292, FOXN3-AS2, FRMD4B, FRS3, GAS8-AS1, GCDH, GGA1,
GGPS1, GK2, GPATCH4, GPR107, GRHPR, GRIN2C, GRM2, GTPBP1, GUCY2F, H4C1, H4C7, HCRTR2, HECW1, HESX1, HHLA1, HIF3A, HIVEP3, HPS1, HRH2, HSPA1L, IL21, IL5RA, INE1, INSL6, IRF3,
KAT2A, KDM6B, KIAA1654, KIR2DS4, KIR3DL3, KIR3DS1, KLHL35, KLK15, KRT19, KRT19P2, KRT85, LDHA, LGALS14, LGI2, LILRA1, LINC00474, LINC01963, LMF2, LOC100130741, LOC100131510, LOC100131825, LOC100288594, LOC100506571, LOC647070, LRRN2,
MAGEA8, MAS1, MC3R, MCFD2, MECP2, MEGF6, MMP27, MOS, MRTFA, MT4, MTNR1B, MUSK, MYCNOS, MYOC, NACA, NACA4P, NAT9, NCR1, NDUFB8, NEK11, NFATC4, NFE2L2, NKIRAS2, NOS3, NPC1L1,
NPFF, NTSR2, OBP2A, OCLM, OGFOD2, OR12D3, OR1F2P, OR2H1, OR7C1, OR7E156P, OSBPL10, PABPC1, PAK5, PAX8, PCDHGA9, PDE1C, PGM5, PHKG2, PIAS1, PICALM, PIK3C3, PILRA, PLEKHG3, PMFBP1, PMS2P4,
POFUT2, POLR2A, PORCN, PPFIA3, PRDM10, PRKAA1, PRR14L, PRRG1, PSEN2, PSG11, PSMB1, PSPN, PTCD1, PVT1, QTRT1, RAD54L2, RAN, RAPGEF3, RARB, REEP4, RPL10, RPL17, RPL24, RPL3, RPS14,
RPS16, RPS28, RREB1, RRH, SEMA3F, SH3BP2, SH3GL3, SIGLEC6, SIGLEC7, SIN3B, SIRT4, SIRT7, SLC17A2, SLC2A1, SLC49A3, SLC66A3, SMAD5-AS1, SMG6, SMG9, SREBF2, ST3GAL2, ST7L, SUGP1, SULT1A1, SULT1A2,
SUPT7L, SURF1, SYN3, TAAR2, TAF1, TAS2R14, TAS2R4, TBC1D29P, TEK, TEX28, TEX41, TGOLN2, THAP3, THTPA, TIAL1, TMEM242, TMF1, TNFRSF10D, TNP1, TP73, TPT1, TRHR, TRPC2, TRPV5, TTC22,
TUBA1B, TUBA1C, TULP1, TUSC2, URB1, UROD, VDAC1, WAS, WSCD2, ZBTB48, ZCWPW1, ZNF132, ZNF134, ZNF268, ZNF280B, ZNF324, ZNF335, ZNF350, ZNF442, ZNF460, ZNF507, ZNF614, ZNF692, ZNF710, ZNF813

Down-regulated or lower (300):
ABI2, ABT1, ACOXL, ACVR1B, ADCY10, AGAP2, ALOX12B, ALOX15, ANKRD36BP2, AP4E1, ARPIN, ATAD5, ATG13, ATG3, ATP10B, ATP8B3, ATXN3, B3GALT1, B4GALT7, BAIAP2L2, BPESC1, BPNT1, BRD3OS, BRD7P3, BRF1,
BTC, BUB1, C10orf95, C16orf95, C3orf36, CACNA1E, CATR1, CBFA2T2, CCDC57, CCDC93, CDC25C, CDH8, CDH9, CDKL1, CDY1, CEMP1, CENPO, CENPQ, CEP97, CFAP43, CFAP68, CHRNE, CLCA3P, CLDN14, CNGB1,
CNGB3, CNOT9, CNPY4, CPLX2, CRHR1, CXCR3, CYP4A22, DCAF17, DDR1-DT, DDX28, DELEC1, DERA, DGKE, DIAPH3, DKFZP434C153, DLGAP2, DMC1, DRD3, DRD4, DUX4L8, EEF1AKMT2, EFCAB11, EFCC1, ELK4, ELOA2,
ESRRB, ETV2, EXOC6B, EXOSC1, FABP2, FAM120A, FAM182B, FAM204A, FAM224A, FBXO22, FBXO4, FOXE1, FOXN1, FOXP3, FZR1, GARNL3, GCGR, GCM2, GDAP2, GIPR, GLRA1, GLRA3, GNAT3, GNGT1, GPR157,
GPR25, GPR68, GPX5, GRIP1, GRK1, GSN-AS1, GTF2A1, GUCY2C, H4C13, HADH, HBE1, HCN4, HCRTR1, HIC1, HMGB1, HNF1A, HNRNPA3P1, HRH4, HS3ST3B1, HTR6, IFNA16, IFNA5, IFNA8, IGH, IL23A,
IL9R, IMPG2, INVS, JAK3, KCNK13, KCNQ1, KCNV2, KIF1C, KLHL22, KLHL36, KNL1, KRT83, KRTAP9-9, LINC01558, LOC100127886, LOC100287483, LOC145678, LOC1720, LOC57399, LOC730227, LPAR4, LRAT, LRIT1, LRRC75B, MAGEB3,
MAGEB4, MAGEC3, MAGOH2P, MAP2K7, MAPK1, MAPK8, MAPK8IP2, MASP1, METRN, MGC4859, MKRN7P, MLL4, MLNR, MORC1, MROH9, MRPL20, MTMR10, MTNAP1, MYEF2, MYH14, NDUFAF5, NEU2, NEUROG3, NGB, NHERF2,
NIF3L1, NIN, NKX2-8, NPHP1, NPVF, NR2C2, NRDE2, NSUN7, NTN3, NUDT7, NUP160, NUP54, NYX, OR1E1, OR3A2, OR7E19P, OR7E87P, OTUD7B, OVOL1, P2RX2, PAPOLB, PCDH11Y, PCDHA10, PCDHB17P, PCNX1,
PDE6A, PDE6C, PDE7B, PDS5A, PHF24, PIK3R2, PIWIL1, PMCHL1, POLG, POU4F3, POU6F2, PPARA, PPIA, PPP1R3A, PRKAA2, PRY, PSORS1C1, PTH, PTPRJ, PTTG2, PURG, RAD51B, RAD54B, RARS2, RAVER2,
RBM34, RBMY2FP, RCE1, REST, RGS12, RORB, RPL11, RPL28, RPL36AL, RPS3A, RPS6, S100A5, S1PR2, SAA3P, SAP30L, SCAND2P, SEC14L4, SEC22B, SEC24D, SHC3, SIX5, SLC13A1, SLC22A7, SLC25A3, SLC25A4,
SLC25A42, SLC25A6, SLC26A1, SLC5A12, SLC9A3, SLCO5A1, SMIM2, SNTG2, SOCS1, SOX14, SP3P, SPACA1, SPICE1, SPIDR, SPO11, STAMBPL1, SYT5, TACR1, TAF7L, TAS2R7, TAS2R8, TAS2R9, TBC1D22B, TBL1Y, TBX4,
TBX5, TCP10L3, THOC5, TLL1, TMOD2, TNR, TONSL, TOP3B, TRMT44, TTTY2, TUBGCP2, USP49, VENTXP1, VHL, WDHD1, WDR76, XCR1, ZBTB33, ZFP64, ZFR2, ZNF355P, ZNF484, ZNF646, ZSWIM1, ZXDB

Gene list: TAOK3 knockdown 96h MCF7
